CRCGN012_HEPG2_24H:P08
Homo sapiens, Harmonizome dataset Carcinogenome Chemical Perturbation Carcinogenicity Signatures

n-(1-naphthyl)ethylenediamine.2hcl 20.0 um perturbation at 24 h in HEPG2 (Carcinogenome)

Set type: small molecule perturbation
Association: gene-small molecule perturbation associations by differential expression of gene following small molecule perturbation
Measurement: gene expression by L1000 assay

Increased expression (36):
- STIMATE (STIM activating enhancer)
- ABCC5 (ATP binding cassette subfamily C member 5)
- NUDT9 (nudix hydrolase 9)
- MYLK (myosin light chain kinase)
- RRS1 (regulator of ribosome synthesis 1)
- ANO1 (anoctamin 1)
- HERC6 (HECT and RLD domain containing E3 ubiquitin protein ligase family member 6)
- ALDOC (aldolase, fructose-bisphosphate C)
- PRR15L (proline rich 15 like)
- EPHB2 (EPH receptor B2)
- MAP3K4 (mitogen-activated protein kinase kinase kinase 4)
- MLLT11 (MLLT11 transcription factor 7 cofactor)
- MOK (MOK protein kinase)
- MNAT1 (MNAT1 component of CDK activating kinase)
- CSK (C-terminal Src kinase)
- CYCS (cytochrome c, somatic)
- MICALL1 (MICAL like 1)
- INPP4B (inositol polyphosphate-4-phosphatase type II B)
- TIMM22 (translocase of inner mitochondrial membrane 22)
- BZW2 (basic leucine zipper and W2 domains 2)
- GATA3 (GATA binding protein 3)
- ELOVL6 (ELOVL fatty acid elongase 6)
- TCTN1 (tectonic family member 1)
- HMGCS1 (3-hydroxy-3-methylglutaryl-CoA synthase 1)
- MTERF3 (mitochondrial transcription termination factor 3)
- HMGCR (3-hydroxy-3-methylglutaryl-CoA reductase)
- ATP11B (ATPase phospholipid transporting 11B (putative))
- SOAT2 (sterol O-acyltransferase 2)
- PIGB (phosphatidylinositol glycan anchor biosynthesis class B)
- NSDHL (NAD(P) dependent 3-beta-hydroxysteroid dehydrogenase NSDHL)
- BAX (BCL2 associated X, apoptosis regulator)
- SLC25A46 (solute carrier family 25 member 46)
- SQOR (sulfide quinone oxidoreductase)
- ABCB6 (ATP binding cassette subfamily B member 6 (LAN blood group))
- OSBPL9 (oxysterol binding protein like 9)
- NOSIP (nitric oxide synthase interacting protein)

Decreased expression (25):
CCNB2, VAT1, PGAM4, KDM3A, SLC35F2, TUBB6, ITGAE, HMG20B, DNM1L, IER3, TARBP1, ADI1, PECR, MAPK13, LSM6, DNAJA3, CPSF4, ZW10, GNAS, PRPF4, OXA1L, CLTA, BNIP3L, BNIP3, RPP30
